Gene list: Fenofibrate-100 mg/kg in Corn Oil-Rat-Liver-3d
Species: Rattus norvegicus
Database: Enrichr library DrugMatrix
Set type: genes differentially expressed in rat or human cells and tissues after a compound
Resource: https://ntp.niehs.nih.gov/drugmatrix/

Up-regulated or higher (290):
Aasdhppt, Abcd3, Acaa1b, Acaa2, Acadl, Acadm, Acads, Acadvl, Acat1, Acbd6, Acox1, Acsl1, Acsl3, Acsl4, Acta2, Adh1c, Adhfe1, Adi1, Adtrp, Auh, Aig1, Alas1, Aldh3a2, Aldh6a1, Ankrd13c,
Aqp7, As3mt, Asgr1, Asic3, Atp5f1a, Atp5f1c, Atp5mc3, Atp5mf, Bbs2, Bcap31, Btbd1, Btf3, Bzw1, C17h6orf62-ps1, C5h1orf50, Cacna2d3, Cct2, Cct5, Cd36, Cdo1, Cela1, Chchd3, Chchd6, Chkb, Chordc1,
Chpt1, Churc1, Ciao2b, Cib2, Cidea, Cisd1, Clpx, Clu, Cmbl, Coq3, Cox7b, Cpt1a, Cpt1b, Cpt2, Cr1l, Crat, Creg1, Crot, Cstb, Cyp17a1, Cyp2e1, Cyp2j3, Cyp7a1, Decr1, Dhdds,
Dhrs7, Dnaja2, Dstn, Dynll2, Ebpl, Echdc2, Eci3, Ehhadh, Ei24, Eif2s2, Eif3h, Enc1, Ephx2, Erlin1, Esd, Etfb, Fabp1, Fabp7, Fads2, Fahd2a, Fbxo9, Fbxw5, Fcgrt, Fth1, G0s2,
G6pc1, Gadd45a, Gc, Glyatl2, Grpel1, Guk1, Hacd2, Hacl1, Hadh, Hadhb, Herpud1, Hibadh, Hibch, Hif1a, Hikeshi, Hmgn1, Hprt1, Hsd17b10, Hspa8, Hspe1, Icam1, Ifrd1, Immt, Insig2, Isca2,
Itih3, Itpa, Kcna2, Kgd4, Kynu, Lactb2, Lamtor2, Ldha, Ldhal1, LOC120102456, Lrpprc, Ltap1, Mcrip2, Mdh2, Me1, Mfn2, Mgmt, Mgst1, Mrpl11, Mrpl16, Mrpl17, Mrpl18, Mrpl30, Mrpl32, Mrpl41,
Mrpl43, Mrps12, Mrps30, Mrps33, Mrps35, Mrps5, Mrps7, Msrb1, Mterf4, Myo5b, Nap1l1, Ndufa10l1, Ndufa3, Ndufa5, Ndufb5, Ndufb7, Ndufs7, Ndufv2, Nedd4l, Nedd8, Nifk, Nit1, Nme2, Npm1, Nudt7,
Nupr1, Orm1, Pacc1, Paics, Park7, Pcbp1, Pdcd2, Pdk4, Perp, Pex11a, Pex19, Pfdn2, Pgap6, Pgcka1, Pgrmc2, Pitrm1, Pkib, Pnpla2, Ppcs, Prdx1, Psma1, Psma2, Psma4, Psma5, Psma6,
Psmb2, Psmb3, Psmb4, Psmb7, Psmc1, Psmc2, Psmd4, Psmd6, Pum3, Pxmp2, Pxmp4, Rab5if, Ran, Rbbp7, Rbm8a, Rdh16, Retsat, Rnf130, Rpl23, Rpl32, Rpl6, Rps11, Rps19, Rps20, Rps5,
Rps8, Rsl1d1, Sar1b, Sdf4, Selenof, Sephs2, Shmt2, Slc16a1, Slc25a30, Slc25a33, Slc27a2, Slc34a2, Slc3a2, Slc4a4, Smpdl3a, Snrpel1, Sod1, Sod2, Sorbs1, St3gal6, Stradb, Suclg1, Sult1a1, SULT1C1, Sult1e1,
Tacr1, Tbca, Tcp1, Tfam, Tgoln2, Timm10, Timm10b, Timm21, Timm23, Timm8a1, Tln2, Tm9sf2, Tmem11, Tmem14c, Tmem150a, Tmem183a, Tprg1l, Tusc3, Txn1, Txnip, Uba2, Ube2b, Ubl3, Ubqln1, Ugdh,
UGT1A6, Uqcrh, Usp14, Vdac2, Vdac3, Vmp1, Vnn1, Vps51, Vrk3, Washc3, Xpo1, Ywhah, Zc3h15-ps3, Zfp354a, Zwint

Down-regulated or lower (310):
Abat, Abca8a, Abcb11, Abcc2, Abcc6, Abhd14b, Acly, Ahcy, Ak3, Akr1a1, Akr1c14, Akr1d1, Akr7a3, Alad, Alb, Alcam, Ang, Aox1, Apcs, Apoa1, Apoa2, Apoa5, Apoc1, Arap1, Arf5,
Arhgef19, Asgr2, Aspg, Tat, Atp5mc1, Atp5mc2, Atp5pb, Atp6v1c1, Avpr1a, Azgp1, Baat, Bsg, C13h1orf115, C1qa, C1qb, C1qc, C3, C4bpa, C4bpb, C9, Ca3, Ca5a, Calm2, Canx, Carhsp1,
Cavin3, Ccl6, Cd302, Cd74, Cdc50a, Cdh1, Cdip1, CES5, Cfi, Cideb, Col18a1, Comt, Copb2, Cops9, Copz1, Cp, Cpb2, Cpn1, Csad, Csrp1, Ctdsp1, Cth, Ctsc, Cxcl12, Cyb5a,
Cyp1a2, Cyp2c11, Cyp2c22, Cyp2c6, Cyp2f4, Cyp3a18, Cyp4f6, Cyp51, Dcxr, Ddc, Dgat2, Dhtkd1, Dio1, Dmgdh, Dnajc3, Dnase1l3, Uox, Dpp4, Dpyd, Dpys, Ebp, Echs1, Eef2, Emc3, Ephx1,
Erp29, Ethe1, F10, F5, Fads1, Fasn, Fbp1, Fcna, Fetub, Fgb, Fmo1, Fmo5, Furin, Gamt, Gbe1, Gchfr, Gclc, Gda, Gjb1, Gldc, Glmp, Glod5, Gne, Gnmt, Gnpnat1,
Gsta2, Gstm1, Gsta3, Gusb, Haao, Hal, Hao2, Helz2, Hmgcs1, Hoga1, Hp, Hpn, Hrg, Hsd17b6, Hspa5, Htra1, Ibsp, Id3, Igfbp3, Inhbe, Itih4, Khk, Pnp, Klkb1, Lamtor1, Lcat,
Lipc, Lman1, LOC120101643, Lsr, Mag, Manf, Maob, Marchf6, Mat1a, Mgat4b, Mif, Mpc1, Mpst, Msmo1, Mst1, Mtarc2, Mvd, Mvk, Myh9, Ndufb10, Nedd4, Nfe2l2, Nherf1, Nipsnap1, Nlgn2,
Notch2, Npc2, Nrep, Nsdhl, Nt5e, Oaf, Osbpl9, Osgin1, P4hb, Pah, Papss2, Pck1, Pdia3, Pdia4, Pdia5, Pecr, Pemt, Pgam1, Pgk1, Pgrmc1, Pigr, Pklr, Plg, Pon1, Popdc2,
Ppa1, Ppp1r3c, Prdx4, Proc, Prodh1, Prodh2, Prph, Psmb10, Psme1, Pts, Pttg1ip, Puf60, Pyroxd2, Rab11a, Rack1, Rarres2, Rbp1, Rdh11, RGD1561181, RGD1565157, RGD1565889, Rida, Rmnd5a, Rnase4, Rpl10,
Rpl10a, Rpl12, Rpl39, Rps15, Rps17, Rps3a, RT1-Da, Samm50, Sc5d, Scarb1, Sdc2, Sdf2l1, Sec11a, Sec22b, Selenbp1, Selenop, Selenow, Serp1, Serpina10, Serpina11, Serpina3c, Serpina3m, Serpina3n, Serpind1, Serping1,
Sert1, Sigmar1, Slc10a1, Slc19a2, Slc22a1, Slc22a18, Slc25a10, Slc25a25, Slc25a3, Slc2a2, Slc37a4, Slc38a3, Slc39a8, Slco1a1, Slco2b1, Slpi, Smad5, Smim14, Smim7, Snrnp25, Sparc, Spcs3, Spp2, Srd5a1, Srsf11,
Srsf5, Stac3, Stat2, Stmp1, Sult2a1, Swi5, Tmed2, Tmed7, Tmed9, Tmem176a, Tmem256, Tmem97, Tpcn1, Tpsb2, Tpt1, Tram1, Trim28, Tsc22d1, Tsku, Tst, Tubb4b, Tyrobp, Ugp2, Ugt2b15, Upb1,
Uqcrc2, Use1, Uso1, Vkorc1, Vtn, Wbp1l, Wsb2, Zfp36l1, Znrf1
